Organism: Rattus norvegicus
Source: Enrichr library SysMyo Muscle Gene Sets
Set type: genes differentially expressed in disease samples or models against controls
Resource: http://sys-myo.rhcloud.com/

Down-regulated or lower (93):
- Map3k1 (mitogen-activated protein kinase kinase kinase 1)
- Csnk2b (casein kinase 2 beta)
- Rbp1 (retinol binding protein 1)
- Cdo1 (cysteine dioxygenase type 1)
- H2AFX
- Bex3 (brain expressed X-linked 3)
- Ppia (peptidylprolyl isomerase A)
- Basp1 (brain abundant, membrane attached signal protein 1)
- Npm1 (nucleophosmin 1)
- Tubb5 (tubulin, beta 5 class I)
- Lgals7 (galectin 7)
- Akap12 (A-kinase anchoring protein 12)
- Alcam (activated leukocyte cell adhesion molecule)
- Pgrmc1 (progesterone receptor membrane component 1)
- Epcam (epithelial cell adhesion molecule)
- Tpm1 (tropomyosin 1)
- Ptprz1 (protein tyrosine phosphatase, receptor type Z1)
- Ezr (ezrin)
- Acat2 (acetyl-CoA acetyltransferase 2)
- Postn (periostin)
- Ywhaq (tyrosine 3-monooxygenase/tryptophan 5-monooxygenase activation protein, theta)
- Vcan (versican)
- Ptprf (protein tyrosine phosphatase, receptor type, F)
- Stmn1 (stathmin 1)
- Col12a1 (collagen type XII alpha 1 chain)
- Cp (ceruloplasmin)
- Lrp2 (LDL receptor related protein 2)
- Cd24 (CD24 molecule)
- Capn6 (calpain 6)
- Dlk1 (delta like non-canonical Notch ligand 1)
- Cnn3 (calponin 3)
- Ssrp1 (structure specific recognition protein 1)
- Top2a (DNA topoisomerase II alpha)
- Prim1 (DNA primase subunit 1)
- Casp2 (caspase 2)
- Gdf10 (growth differentiation factor 10)
- Anxa2 (annexin A2)
- Marcks (myristoylated alanine rich protein kinase C substrate)
- Gata6 (GATA binding protein 6)
- Hmgb2l1 (high mobility group box 2-like 1)
- Cdk4 (cyclin-dependent kinase 4)
- Hnrnpa1 (heterogeneous nuclear ribonucleoprotein A1)
- Fzd2 (frizzled class receptor 2)
- Ndn (necdin, MAGE family member)
- Cx3cl1 (C-X3-C motif chemokine ligand 1)
- Tra2b (transformer 2 beta)
- Acly (ATP citrate lyase)
- Tmpo (thymopoietin)
- Nr2f1 (nuclear receptor subfamily 2, group F, member 1)
- Csrp1 (cysteine and glycine-rich protein 1)
- Akap8 (A-kinase anchoring protein 8)
- Rfc4 (replication factor C subunit 4)
- Ppial4d (peptidylprolyl isomerase A (cyclophilin A)-like 4D)
- Acot1 (acyl-CoA thioesterase 1)
- Cdk1 (cyclin-dependent kinase 1)
- F1M710
- Mgst1 (microsomal glutathione S-transferase 1)
- Ptgds (prostaglandin D2 synthase)
- Plk4 (polo-like kinase 4)
- Hmgb2-ps6 (high mobility group box 2, pseudogene 6)
- Csrp2 (cysteine and glycine-rich protein 2)
- Sox10 (SRY-box transcription factor 10)
- Ccnb1 (cyclin B1)
- Mcm6 (minichromosome maintenance complex component 6)
- Cpt1a (carnitine palmitoyltransferase 1A)
- Tkt (transketolase)
- GNAS3
- Il33 (interleukin 33)
- Pnn (pinin, desmosome associated protein)
- Gpc3 (glypican 3)
- Slc15a2 (solute carrier family 15 member 2)
- Rcn2 (reticulocalbin 2)
- F1M1G7
- Rrad (RRAD, Ras related glycolysis inhibitor and calcium channel regulator)
- Celsr2 (cadherin, EGF LAG seven-pass G-type receptor 2)
- Ccnd2 (cyclin D2)
- Ptn (pleiotrophin)
- Nap1l1 (nucleosome assembly protein 1-like 1)
- Plpp2 (phospholipid phosphatase 2)
- Tubb2b (tubulin, beta 2B class IIb)
- Papss1 (3'-phosphoadenosine 5'-phosphosulfate synthase 1)
- Gatm (glycine amidinotransferase)
- Prss35 (serine protease 35)
- Igfbp3 (insulin-like growth factor binding protein 3)
- Adh1c (alcohol dehydrogenase 1C (class I), gamma polypeptide)
- Sqle (squalene epoxidase)
- Mia (MIA SH3 domain containing)
- Agrn (agrin)
- Psat1 (phosphoserine aminotransferase 1)
- Plagl1 (PLAG1 like zinc finger 1)
- Krt19 (keratin 19)
- EGR1CADPS2
- Klf10 (KLF transcription factor 10)

Set: MGS13 Rat extraocular age21d v birth PMID 15138310
Study: PMID:15138310
